Organism: Homo sapiens
Source: Enrichr library RNAseq Automatic GEO Signatures Human
Set type: genes differentially expressed between conditions of a GEO RNA-seq study

Up-regulated or higher (250):
MARCHF9, RAVER2, CTNNAL1, RP11-434D12.1, SAMD11, HIP1R, LZIC, RAB11A, CADM1, PASD1, DLD, CNDP2, MTHFD2L, HNRNPK, IQCE, PHPT1, STMN3, CYSTM1, TECPR1, LRATD2, TTC12, SEPTIN2, NOC2L, NPB, ATG4B,
SLC37A4, CSDE1, MIF4GD, FAM216A, ZFYVE21, CNPPD1, FRA10AC1, METTL2A, VAMP4, MFSD12, LPAR6, IRS2, MED24, GSTA4, RIPK4, PTPRF, MYBL2, AMFR, RPSAP36, LYRM9, ARID3A, UQCRC2, GTF2H1, FST, TZMP1,
IFT88, PDXK, ACTN4, HMGCL, PHKA2, JPH3, KLHL12, DENND4B, QSOX2, LPL, CNNM3, PPP6R2, ZC3H7B, ECI1, ADAT1, ANKRD13A, HELLS, DOT1L, ITM2A, SPEF2, TMEM183A, PGM1, PTGR3, DRC4, TRIP13,
POFUT1, SNRNP25, CEBPD, PEF1, FAHD1, BTF3L4, TCF25, MPI, XPC, HAUS5, SHROOM2, DIAPH1, MTMR4, DPP9, PDXDC1, EXOSC6, XYLT2, PXMP2, ATPAF1, PSKH1, CYC1, ACSF3, WDR82, ETFDH, GAK,
TMEM218, DEAF1, FAM76A, CFAP298, IDH3B, GTSF1, ASH2L, FAM107B, SIRT5, NCAPG2, SLC19A1, GNPAT, SMPD1, DNM1L, EMC8, TK2, TINF2, UQCC5, METTL2B, TRPV2, FKBP15, NRN1, MYO9B, AP3S2, CTNNA1,
TMEM80, POMT2, GNG11, SREBF2, SHMT1, CENPU, FMC1, DDX25, TRIR, SELENON, TTLL12, AKTIP, WARS1, DYNC1I1, MYO18A, UBE2F, CMTR1, ABCG5, ATG9A, MTFP1, SLC35F5, PLP2, TMEM165, CRIP2, IPO5,
THEM6, GASK1B, GYG1, SLC35A4, KCNS3, COLGALT1, QSOX1, KIF2C, DXO, PSIP1, RNF7, B4GALT1, RAB5B, CD96, SCARB2, CDK6, POLR3H, NIBAN2, MOCOS, CPNE2, SLAIN1, MAN2A2, MAPK1, YARS1, DSG2,
PRMT6, ATP6V0A4, OSCP1, SNX12, NCOR2, ALG6, TNFAIP1, B4GAT1, ECSIT, ACP6, EEF1AKMT2, ZBTB45, CHLSN, JAM3, DARS2, PDLIM3, UBE2D4, PRRC2B, HMBOX1, GHDC, ANKRD9, AP5Z1, NEMP2, MRPL42, CDIP1,
CCDC121, PTCD2, FAM3C, PDCD6, CDH3, H6PD, HDDC3, NSL1, TBC1D24, MYPOP, ACOX1, PAM, AHR, UPP1, RUBCN, PDCD2, CLPB, PHTF2, COX4I1, ACO1, FGFBP3, SLC2A3, PRPF3, HMG20B, STAT6,
MMP15, BBS4, POU3F2, FSAF1, RNF145, NIPAL3, SNRPB, CHN1, PEG10, CIZ1, IFI27L1, SERPINF1, HTRA2, RP11-315D16.2, B3GALT6, BRICD5, ACTR1B, MED20, NAA80, TUBG1, LOC102724594, FBXO21, RNF14, NRM, KPNA4

Down-regulated or lower (250):
TMEM263, TRAPPC10, SLX1A, ATP8B2, AMPD2, RP11-435I10.4, CHD3, RPL36A-HNRNPH2, S100A2, KDELR2, PCOLCE, ANKRD19P, YKT6, BLOC1S6, CANX, MAGEA10, DPP3, GNB1L, PAIP2, PSMD7, MYLK3, MORF4L2, MORF4L1, GNPNAT1, DDAH2,
GRN, DYNLT2B, TPT1, MCAM, EIF2S3, OAZ2, BOLA2B, STAMBP, KCTD19, UEVLD, PITPNA, IDE, TUBA8, DHRS2, THUMPD1, SH3BGRL3, MKRN1, ARMCX7P, FAM114A1, ZNF593, MS4A6A, VMA21, SEPHS1, PRR13, MIGA1,
SSU72, FADS2, CALML4, FBXO2, CS, GSDME, IKZF4, BOLA2, UNC119, STRADB, MCOLN3, AIP, FLOT2, PMP2, COL11A2, MAGED2, AMMECR1, EEF1AKMT1, ERMAP, TUBA1A, ST13, NBEAP3, DHX38, CHMP5, SNX5,
BROX, SMC1A, MAT2A, HPS1, SH3BP1, FKTN, ZNF714, C19orf12, RP11-444E17.6, UHMK1, FTSJ1, SSR2, ARMCX3, WTIP, NHERF1, MSRB3, PRPS2, MPHOSPH6, ZNF24, BID, STAG3L5P, UBXN8, RHOA, APOC1, ZNF721,
CREBL2, RAB34, RDH5, EEF1D, KRT10-AS1, LGALS8, SYF2, ATP6V1A, MDM4, PRKCZ, MBD6, ZRANB2, ZBTB41, CCNYL1, DBI, YDJC, AMOT, BECN1, NDRG4, LRRC59, MATN1, ZNF107, SERINC2, CITED1, MGRN1,
HPCAL4, RXRB, L3HYPDH, STING1, HOGA1, GNPDA1, HCN3, BBS7, NMNAT2, MGP, HOXA5, CCNC, TM4SF19, PPIH, SLAMF7, IFT57, MGLL, HOXB7, ZNF468, MTMR9, C1QTNF3, IFITM2, PYGB, ZDHHC23, MMP24OS,
RBX1, HHAT, LRP12, TUBB8P7, ITGA7, CSGALNACT2, RNF149, IFNAR2, PCED1A, PRDM7, PLEKHA4, CRYAB, ELAPOR1, UBXN1, EDEM1, ABHD14B, ALG13, POLR2H, DESI2, LTA4H, UBXN11, UBE2G2, WIPF1, RP11-43F13.1, SHROOM3,
AC156455.2, PROCR, LPXN, ATP13A2, MLH3, RAB11FIP4, DDX3Y, AQP6, SHANK3, STOM, APOBEC3C, SLC25A16, SNHG32, ALDH16A1, ZNF738, ZNF267, HOXC4, RILPL2, PSMB8, C1orf52, MAP1B, SIAH1, SYT11, ABCB5, MAGED1,
SERPINE2, CIAO1, SFT2D1, VPS4B, FYRD1, CA8, KCNB1, RP11-726G1.1, TANGO2, HLA-E, SLC6A8, ETFRF1, ZNF655, NQO1, HBE1, EPDR1, ZNG1E, NADSYN1, ZNF280B, C12orf76, NAPG, HPSE, MPDU1, PLPP2, TBXAS1,
HYI, ADA, ANAPC15, SMIM15, TACR2, VPS36, MYLK, PABPC4, GOLT1B, HDGF, C5orf22, FSTL3, MCMDC2, NARF, KIF1A, C1S, PRR3, POMT1, ENHO, MAPK13, ZNF511, TIMP1, FABP6, FAM133A, KAZALD1

Gene set: Study Role Pou3F2 Uvb GSE124761 1
Study: GSE124761
